# TAK-733_NCI-H2122

Organism: Homo sapiens
Source: Harmonizome dataset Tahoe Therapeutics Tahoe 100M Perturbation Atlas
Set type: drug perturbation
Association: gene-drug perturbation associations by differential expression of gene following drug perturbation
Measurement: gene expression by RNA-seq

TAK-733 perturbation in NCI-H2122 cell line (Tahoe Therapeutics)

Increased expression (100):
MYO1E, PDE4D, MYH9, LAMB3, LOC112694756, ANXA2, KRT17, ITGA2, ACTN4, BACE2, PTPN12, MED13, TJP1, ERRFI1, ATP2C2, PLEC, MXD1, DSCAM, KYNU, FZR1, FAT1, MDM2, SRRM2, HSP90AB1, SPTBN1,
EEF2, UBE2E2, ANXA1, LAMC2, GPRC5A, GPBP1, FNDC3B, MACF1, AKAP13, CTNNA1, EZR, HNRNPA2B1, MACC1, NFAT5, SAMD4A, MYO5B, DNAJC5, ZNF292, TXNRD1, GNPDA1, MGAT5, NAMPT, TANC2, SMURF1, IQGAP1,
CANX, TRA2A, BHLHE40, ELOF1, NCKAP1, ROBO2, MCL1, GLS2, MAN2A1, ELL2, PPP6R3, MAST4, AHNAK, BDP1, TRIO, DDX56, CALU, HDLBP, TNNC1, NEBL, HIVEP2, CPNE8, STC2, ARIH1, B4GALT5,
MYOF, FGD6, CTBP2, USP9X, VEGFA, HNRNPC, FHIP1A, IGF1R, NDRG1, ELF3, CDCP1, RB1CC1, CSNK1A1, DDX5, KRT18, NPEPPS, SQSTM1, ANKRD17, PKM, STAT1, FRMD5, ARHGAP5, TGFA, ATRX, MARCHF7

Decreased expression (100):
- STAT6 (signal transducer and activator of transcription 6)
- TMSB10 (thymosin beta 10)
- SERPINE1 (serpin family E member 1)
- MUC16 (mucin 16, cell surface associated)
- FTH1 (ferritin heavy chain 1)
- S100A6 (S100 calcium binding protein A6)
- DLG1 (discs large MAGUK scaffold protein 1)
- S100A9 (S100 calcium binding protein A9)
- VIM (vimentin)
- RPS25 (ribosomal protein S25)
- RPLP0 (ribosomal protein lateral stalk subunit P0)
- TPM4 (tropomyosin 4)
- RPS16 (ribosomal protein S16)
- INPP4B (inositol polyphosphate-4-phosphatase type II B)
- ATOSA (atos homolog A)
- TPT1 (tumor protein, translationally-controlled 1)
- RAB6A (RAB6A, member RAS oncogene family)
- RPS6 (ribosomal protein S6)
- POTEF (POTE ankyrin domain family member F)
- RPL35A (ribosomal protein L35a)
- HLA-B (major histocompatibility complex, class I, B)
- RIGI (RNA sensor RIG-I)
- DOCK4 (dedicator of cytokinesis 4)
- WSB1 (WD repeat and SOCS box containing 1)
- BCAR3 (BCAR3 adaptor protein, NSP family member)
- RAB7A (RAB7A, member RAS oncogene family)
- CD55 (CD55 molecule (Cromer blood group))
- KATNBL1 (katanin regulatory subunit B1 like 1)
- HLA-A (major histocompatibility complex, class I, A)
- RHOA (ras homolog family member A)
- RPL37 (ribosomal protein L37)
- CALD1 (caldesmon 1)
- PMAIP1 (phorbol-12-myristate-13-acetate-induced protein 1)
- SIPA1L3 (signal induced proliferation associated 1 like 3)
- MMAB (metabolism of cobalamin associated B)
- TM4SF1 (transmembrane 4 L six family member 1)
- MT2A (metallothionein 2A)
- ASAP1 (ArfGAP with SH3 domain, ankyrin repeat and PH domain 1)
- HSP90B1 (heat shock protein 90 beta family member 1)
- RPS24 (ribosomal protein S24)
- IFIT2 (interferon induced protein with tetratricopeptide repeats 2)
- RPL15 (ribosomal protein L15)
- CEACAM5 (CEA cell adhesion molecule 5)
- TMEM165 (transmembrane protein 165)
- THOC2 (THO complex subunit 2)
- RSF1 (remodeling and spacing factor 1)
- RPL34 (ribosomal protein L34)
- COG6 (component of oligomeric golgi complex 6)
- IRF2BP2 (interferon regulatory factor 2 binding protein 2)
- RPS20 (ribosomal protein S20)
- ZC3HAV1 (zinc finger CCCH-type containing, antiviral 1)
- ARHGAP32 (Rho GTPase activating protein 32)
- ERBIN (erbb2 interacting protein)
- RPTOR (regulatory associated protein of MTOR complex 1)
- LGALS3 (galectin 3)
- PICALM (phosphatidylinositol binding clathrin assembly protein)
- ZCCHC7 (zinc finger CCHC-type containing 7)
- KLHL24 (kelch like family member 24)
- SMYD3 (SET and MYND domain containing 3)
- RCOR1 (REST corepressor 1)
- SLC2A3 (solute carrier family 2 member 3)
- KANSL1 (KAT8 regulatory NSL complex subunit 1)
- GPCPD1 (glycerophosphocholine phosphodiesterase 1)
- MYL12A (myosin light chain 12A)
- JMJD1C (jumonji domain containing 1C)
- HELZ (helicase with zinc finger)
- N4BP2L2 (NEDD4 binding protein 2 like 2)
- RPLP2 (ribosomal protein lateral stalk subunit P2)
- ZBTB20 (zinc finger and BTB domain containing 20)
- HDAC9 (histone deacetylase 9)
- EFNA5 (ephrin A5)
- SLC38A1 (solute carrier family 38 member 1)
- RPL31 (ribosomal protein L31)
- MBD5 (methyl-CpG binding domain protein 5)
- SRGAP1 (SLIT-ROBO Rho GTPase activating protein 1)
- S100A11 (S100 calcium binding protein A11)
- C6orf132 (chromosome 6 open reading frame 132)
- TBC1D22A (TBC1 domain family member 22A)
- TAF1D (TATA-box binding protein associated factor, RNA polymerase I subunit D)
- ASTN2 (astrotactin 2)
- CNOT1 (CCR4-NOT transcription complex subunit 1)
- MEF2A (myocyte enhancer factor 2A)
- CXXC1 (CXXC finger protein 1)
- SYNGAP1 (synaptic Ras GTPase activating protein 1)
- EHBP1 (EH domain binding protein 1)
- IGFBP3 (insulin like growth factor binding protein 3)
- BMPR2 (bone morphogenetic protein receptor type 2)
- EEF1G (eukaryotic translation elongation factor 1 gamma)
- SKP1 (S-phase kinase associated protein 1)
- PITPNC1 (phosphatidylinositol transfer protein cytoplasmic 1)
- BCAS3 (BCAS3 microtubule associated cell migration factor)
- SRP54 (signal recognition particle 54)
- AKAP12 (A-kinase anchoring protein 12)
- STEAP4 (STEAP4 metalloreductase)
- SMG1 (SMG1 nonsense mediated mRNA decay associated PI3K related kinase)
- GPHN (gephyrin)
- RPS11 (ribosomal protein S11)
- BRAF (B-Raf proto-oncogene, serine/threonine kinase)
- GOLGA2 (golgin A2)
- CD44 (CD44 molecule (IN blood group))
